Cell-essential genes in ORL-156
Homo sapiens, BioGRID ORCS

Authors screened for genes whose KO resulted in decreased fitness in this oral squamous carcinoma cell line

Cells: ORL-156 (Oral Squamous Cell Carcinoma Cell Line)
Setup: Timecourse, 18 Days
Phenotype: cell proliferation
Library: Human Improved Genome-wide Knockout CRISPR Library (CRISPRn, knockout, Cas9)
Format: Pool, negative selection
Genes scored: 17988
Analysis: MaGeCK
Hit criterion: Score.3 (FDR) < 0.05
Study: Chai AWY (2020), PMID 32990596

Hits (525):
CENPM, IARS1, MEPCE, RPL13, PSMG4, PSMB4, SF3B3, GRB2, SNU13, SF3B5, XAB2, WDR77, LSM7, EIF4A3, MED11, GPN2, PPP1R8, ATP6V1A, POP5, POLR2H, PPP2CA, EIF6, GPX4, CKAP5, NUDT21,
CSE1L, TUT1, RRM1, RPL8, YAP1, LSM4, PLK1, RPL28, EIF1AX, MED26, DDX56, ALG1, PCDH7, WDR73, CSNK1A1, RPL18, SNRPD3, MCM2, POLR3A, HSPA9, SRSF3, CENPA, DTL, ATP6V0C, EFL1,
AQR, RPL36, PKMYT1, SNRPB, RAN, SRP54, BIRC5, TRAPPC8, IK, RPS3, PSMB3, RPLP1, RPS23, PSMD3, CRCP, PUF60, TRAPPC1, PSMC4, EXOSC3, RACK1, THOC2, CHMP7, GAR1, RPS19, NIP7,
PSMB2, COPB2, POLR2A, DNM2, RPA3, POLD1, RRM2, INTS9, GNL2, RBMX, WDR43, PPAN, CHMP2A, MARS1, POLR1F, ALG2, SKP1, AURKB, WDR70, DKC1, INTS10, NOP16, ANAPC10, SPC24, RPS9,
CDC20, PSMA6, CDK1, ATP6AP1, SMC4, U2SURP, UBL5, CAPZB, POLR2L, DHDDS, KIF23, TUBB, SRP19, MED27, TTC27, SNAPC3, SMU1, PRPF19, UXT, GPKOW, MYC, FARSA, RPL15, EIF3A, MAX,
H2BC4, GTPBP4, TANGO6, EIF3I, ERBB2, PPIL2, DDX41, CDC27, ELOB, CDK9, DHX9, INTS11, ELL, PLRG1, RUVBL2, NIFK, CPSF3, TICRR, MCM7, CDC23, SEC13, COPA, EXOSC4, USP39, H2BC9,
WDR33, PRPF38A, PSMB5, DMAP1, POLR2F, CTDP1, SNRNP25, SRSF1, RPL37A, DYNC1I2, MED22, BCL2L1, MRPL34, PAM16, RPS4X, PSMA3, RPS20, EFTUD2, BRF1, CDC5L, SUPT5H, HCFC1, TMED10, UBE2I, UBE2M,
ALYREF, FAU, RPL27A, MED20, ABCB7, PCBP1, PRPF31, EIF3B, SNUPN, POLR1C, MCM5, RBM14, PFDN6, PRPF40A, PSMA7, ZFC3H1, SNW1, IMP3, CCT3, OIP5, ECD, NSL1, WDR74, FNTA, COPB1,
TOP2A, SBDS, KIN, RPS5, BUD23, LEMD2, SDE2, EIF3D, ATP6V1B2, EIF4G1, RPA2, DIMT1, KPNB1, ERCC3, RRP9, NVL, DDX42, RPS7, ZNF407, TIMM13, HEATR1, RPL27, CWC22, EEF2, POLR2I,
PDCD7, SRBD1, EGFR, PAK2, MED30, PRPF8, COPS6, SACM1L, TXNL4B, GINS2, TAF10, MAD2L2, H2AC16, ANKLE2, COPS5, UBA52, SNRPF, PPP1R10, DDX20, PCID2, RPS21, RTCB, TSR2, TPT1, CDC7,
SRSF2, DDOST, RACGAP1, ACTR10, NAA50, ITGB1, SNAPC2, PSMD2, HARS1, ORC6, RPA1, PPIL1, PGAM1, CCT4, GEMIN8, NHP2, RBBP6, RBM39, THOC5, POLR2D, MED18, KIF18A, TBCD, GUK1, PPP1CB,
MCM6, ARPC4, ELP1, BUB3, PWP2, RPS12, LUC7L3, LAS1L, FDX2, ARHGEF7, LONP1, NPLOC4, TBCB, SNRPD2, LGALS9, RBBP4, EIF3G, RFC5, GAK, NCAPG, NUP155, FBXO5, TRNT1, RPL3, CCNK,
INCENP, THOC3, PRPF4, PPIL4, DHX15, CAPRIN1, PSMD11, ABCE1, INTS15, POLR3C, SF3A1, HNRNPH1, SF3B6, CNOT3, TXNL4A, PFDN2, NARS1, CIAO2B, HNRNPK, LSM5, HAUS7, EPRS1, RAD21, CTR9, SARS1,
NDUFA11, SUPT6H, MCOLN3, NMT1, SNRNP35, PSMD7, UBR4, EIF2B5, KATNB1, PSMB7, DDX51, SEL1L3, UTP25, RPS16, TSG101, GPS1, CCDC51, STN1, DCTN4, POLR2G, DDX10, GPN1, SS18L2, RBM22, MDN1,
BCL2L2-PABPN1, MED8, PDPK1, ENO1, CLTC, ATP2A2, NOP56, CCT8, PPP1R12A, MAD2L1, SF3A3, ANAPC2, NUP205, CDC123, SOD1, AAMP, NELFB, CDK11A, RPL11, MAT2A, VCP, EIF2S2, FTSJ3, TUBG1, NOP58,
TAF6, NLE1, ZPR1, PRMT1, POLR3B, CIAO3, SETD1A, RPLP0, HSCB, ATP6V1G1, GTF3C2, CDC37, ANAPC1, RBM19, PMF1, YARS2, CRACD, PAFAH1B1, WDR3, MED4, SAE1, HINFP, COPE, PSMD1, CDC42,
PHAX, MYBBP1A, PSMB6, PPWD1, SNRPD1, SLU7, WDR55, H2BC8, MVK, SIN3A, TOE1, GPI, COPS8, NELFCD, PGD, RIMBP3B, VPS28, DDA1, MFAP1, SOD2, RFC4, POLR2C, POLR1B, ZBTB35, BCAS2,
DYNLRB1, GBF1, EIF4A1, WDR1, GRPEL1, SNRNP40, TFDP1, TUBA1B, SF1, RPL23, UTP20, RPS24, TONSL, SPOUT1, DHX37, NUP160, NAT10, WAC, CDT1, PRIM1, YPEL5, GEMIN6, PSMC6, CTU2, SMC1A,
WDR18, LAMTOR2, USP10, MAK16, ARMC7, SON, STAG2, XRCC3, H2AC14, TRAPPC5, KIF4A, H2AC15, DDX27, CHEK1, PSMA2, PLK4, HAUS1, MED14, POLR2E, ARCN1, DDX59, SPINK2, CCNA2, XRCC6, RCC1,
RRS1, ACTR8, EAPP, PMPCA, TRAPPC3, CRNKL1, DDX18, YJU2, NUP133, SENP6, EIF3F, KRT86, NUP214, H2AC17, TRMT112, ABCF1, LIMS3, SNRNP70, SBNO1, AP2M1, PSMC3, U2AF2, USP37, NCBP1, RPS18,
GEMIN7, PSMB1, MCM3AP, POLR3K, CDC45, NUS1, YRDC, CLP1, GNL3, HAUS6, WDR5, RPL19, RPS8, RCL1, PRELID1, YARS1, ICE1, NAPG, SNRPB2, H2BC3, SSU72, RPS29, H2BC15, YBX1, TBC1D3F
